Organism: Homo sapiens
Source: Harmonizome dataset Tahoe Therapeutics Tahoe 100M Perturbation Atlas
Set type: drug perturbation
Association: gene-drug perturbation associations by differential expression of gene following drug perturbation
Measurement: gene expression by RNA-seq

Increased expression (100):
- KCNMA1 (potassium calcium-activated channel subfamily M alpha 1)
- SEPTIN9 (septin 9)
- AKT2 (AKT serine/threonine kinase 2)
- SMAD3 (SMAD family member 3)
- FNDC3B (fibronectin type III domain containing 3B)
- HSP90AB1 (heat shock protein 90 alpha family class B member 1)
- FBL (fibrillarin rRNA 2'-O-methyltransferase)
- AHNAK (AHNAK nucleoprotein)
- UACA (uveal autoantigen with coiled-coil domains and ankyrin repeats)
- PCBP2 (poly(rC) binding protein 2)
- PTK2 (protein tyrosine kinase 2)
- MYH9 (myosin heavy chain 9)
- SERPINE1 (serpin family E member 1)
- ASPH (aspartate beta-hydroxylase)
- THSD4 (thrombospondin type 1 domain containing 4)
- AKAP12 (A-kinase anchoring protein 12)
- APLP2 (amyloid beta precursor like protein 2)
- DST (dystonin)
- TRIO (trio Rho guanine nucleotide exchange factor)
- ANKRD11 (ankyrin repeat domain 11)
- PKM (pyruvate kinase M1/2)
- RERE (arginine-glutamic acid dipeptide repeats)
- PABPC1 (poly(A) binding protein cytoplasmic 1)
- MACF1 (microtubule actin crosslinking factor 1)
- TXNRD1 (thioredoxin reductase 1)
- EIF4G2 (eukaryotic translation initiation factor 4 gamma 2)
- SUPT5H (SPT5 homolog, DSIF elongation factor subunit)
- TPM3 (tropomyosin 3)
- IMMP2L (inner mitochondrial membrane peptidase subunit 2)
- ASAP2 (ArfGAP with SH3 domain, ankyrin repeat and PH domain 2)
- PITPNC1 (phosphatidylinositol transfer protein cytoplasmic 1)
- SCD (stearoyl-CoA desaturase)
- TBC1D8 (TBC1 domain family member 8)
- FMNL2 (formin like 2)
- ITGA2 (integrin subunit alpha 2)
- HSP90AA1 (heat shock protein 90 alpha family class A member 1)
- NAV2 (neuron navigator 2)
- AGAP1 (ArfGAP with GTPase domain, ankyrin repeat and PH domain 1)
- SFTPA2 (surfactant protein A2)
- ZFP36 (ZFP36 zinc finger CCCH-type)
- AKAP13 (A-kinase anchoring protein 13)
- SAMD4B (sterile alpha motif domain containing 4B)
- CTBP2 (C-terminal binding protein 2)
- MAP3K10 (mitogen-activated protein kinase kinase kinase 10)
- MSN (moesin)
- NHSL1 (NHS like 1)
- PLEC (plectin)
- RAD51B (RAD51 paralog B)
- HUWE1 (HECT, UBA and WWE domain containing E3 ubiquitin protein ligase 1)
- TANC2 (tetratricopeptide repeat, ankyrin repeat and coiled-coil containing 2)
- SLC35F3 (solute carrier family 35 member F3)
- EIF4G1 (eukaryotic translation initiation factor 4 gamma 1)
- NCOR2 (nuclear receptor corepressor 2)
- EEF2 (eukaryotic translation elongation factor 2)
- ASAP1 (ArfGAP with SH3 domain, ankyrin repeat and PH domain 1)
- IGF2BP3 (insulin like growth factor 2 mRNA binding protein 3)
- GPRC5A (G protein-coupled receptor class C group 5 member A)
- TNS3 (tensin 3)
- HSPA9 (heat shock protein family A (Hsp70) member 9)
- SRRM2 (serine/arginine repetitive matrix 2)
- LDHA (lactate dehydrogenase A)
- LPP (LIM domain containing preferred translocation partner in lipoma)
- ITGA3 (integrin subunit alpha 3)
- ANO6 (anoctamin 6)
- BIRC3 (baculoviral IAP repeat containing 3)
- MYOF (myoferlin)
- POTEF (POTE ankyrin domain family member F)
- PLEKHG2 (pleckstrin homology and RhoGEF domain containing G2)
- PDE10A (phosphodiesterase 10A)
- AFAP1 (actin filament associated protein 1)
- STC2 (stanniocalcin 2)
- PRELID2 (PRELI domain containing 2)
- KTN1 (kinectin 1)
- IPO7 (importin 7)
- SQSTM1 (sequestosome 1)
- EEPD1 (endonuclease/exonuclease/phosphatase family domain containing 1)
- HNRNPA2B1 (heterogeneous nuclear ribonucleoprotein A2/B1)
- MED13L (mediator complex subunit 13L)
- WNK1 (WNK lysine deficient protein kinase 1)
- SPTBN1 (spectrin beta, non-erythrocytic 1)
- PTPN14 (protein tyrosine phosphatase non-receptor type 14)
- CDC42BPA (CDC42 binding protein kinase alpha)
- UTRN (utrophin)
- HSPD1 (heat shock protein family D (Hsp60) member 1)
- CRIM1 (cysteine rich transmembrane BMP regulator 1)
- MTHFD2 (methylenetetrahydrofolate dehydrogenase (NADP+ dependent) 2, methenyltetrahydrofolate cyclohydrolase)
- MYO10 (myosin X)
- EIF4G3 (eukaryotic translation initiation factor 4 gamma 3)
- COL18A1 (collagen type XVIII alpha 1 chain)
- ITPR2 (inositol 1,4,5-trisphosphate receptor type 2)
- HERC4 (HECT and RLD domain containing E3 ubiquitin protein ligase 4)
- RNF213 (ring finger protein 213)
- RPL3 (ribosomal protein L3)
- APP (amyloid beta precursor protein)
- HMGA1 (high mobility group AT-hook 1)
- SYNJ2 (synaptojanin 2)
- ACTN4 (actinin alpha 4)
- CMIP (c-Maf inducing protein)
- ARID1B (AT-rich interaction domain 1B)
- AHNAK2 (AHNAK nucleoprotein 2)

Decreased expression (100):
VCL, GAPDH, RPS16, HSPA5, TM4SF1, PTMA, HSP90B1, TMSB10, CD44, VIM, RPL35A, TPT1, ARL6IP1, RPS24, RPLP2, EGR1, H1-0, RPL12, EIF1, ACTG1, RPS8, IER3, NCEH1, MYL12A, RPLP1,
ERRFI1, WSB1, KDM3A, RPS5, RAP1B, WDR45B, RPLP0, RPS21, RPS19, RPS27A, ZNF217, CAV1, TAF1D, RPS25, RPL34, CAVIN1, RPL36A, RPL38, RPL26, HNRNPH1, KLF6, VDAC1, ANLN, RAD21, RPL37A,
RPL36, MYSM1, ZNF546, RAB1A, MORF4L2, HMGB1, NABP1, RPL32, SERINC1, RSL1D1, RPL9, BMAL2, RPS3, COXFA4L3, SEMA4B, TMEM263, MYL12B, BZW1, SPAG9, AP2B1, LGALS1, SLC25A5, NFKBIZ, RAB1B, RPL30,
PJA2, LOC102724023, RPL11, DDX50, F2RL1, PNRC1, EIF3J, RPL27A, RPL6, RPL28, RPL19, RPL23, RPL4, IRF2BP2, RPS13, HNRNPL, TAX1BP1, HLA-B, UQCRB, RPL31, CALM2, ARF1, RPL37, BLZF1, CTDSPL2

Set: Neratinib (maleate)_PANC-1
Neratinib (maleate) perturbation in PANC-1 cell line (Tahoe Therapeutics)
